Organism: Homo sapiens
Source: Enrichr library RNAseq Automatic GEO Signatures Human
Set type: genes differentially expressed between conditions of a GEO RNA-seq study

Up-regulated or higher (250):
SLC2A14, TENT5C, PRG3, KCNG2, CISH, CHSY1, NIBAN1, IMPDH1P10, CMAHP, CDADC1, FBN2, GOLGA8Q, ALOX15, RP11-632K20.7, STAT1, MOGS, CYYR1, SLC43A1, APBB2, CDCA7L, ADAMTS3, STAMBPL1, SURF4, SPN, PIP5K1B,
GYPC, MUC1, RP11-12A20.7, SLC22A16, CTD-3088G3.8, RASGRP2, ANXA3, FLOT2, MLLT1, ZNF788P, GRB10, RFX2, DDOST, DRAM1, TJP2, LOXL1, TMED9, TMEM217, RUNX1, TBC1D24, ATP23, CD82, CYFIP2, IGFBP7, MAD2L2,
CHTF18, STON1, ADA, HYAL3, C2CD4B, TNRC6C, HIVEP2, LDLR, FGFR1, NEDD4, CLU, TRIM14, MBOAT2, NFE2, SYVN1, TMEM216, S1PR3, PDE1C, DENND10, ENTPD7, RHOH, GALNT14, MYB, GPI, PKP4,
SMIM10, RNASE2, IDI1, RAB40C, NAALADL1, RALGAPA2, CCNA1, MYDGF, STK32B, SERPINB1, PRSS12, PDZD8, DYNLT5, FAM241A, SMARCA2, PTPN7, LYRM1, ADGRE2, LIMK2, CETN2, TMEM258, COCH, MSRB3, MPO, OCLN,
LYL1, HRH4, UGGT1, PPP1R27, ATP9A, ARHGEF17, GLIS2, UIMC1, SC5D, RNASE3, IGF1R, PDIA5, ROPN1L, TMED3, ADARB1, CAT, CLINT1, COPE, ZDHHC11B, HTRA3, TUBA5P, SPTBN1, ZEB1, TMEM106C, JAK3,
PRTN3, OSBPL5, WDR90, CABIN1, EAF2, IGFBP2, NOCT, CORO2A, JMJD8, PDHA1, MTARC1, NDUFB9, CHI3L1, RNF10, P2RY8, ANKRD35, PCSK5, PRSS21, MGST1, APP, AIG1, P2RY2, MCTP2, SLC26A2, TRIM6,
UGP2, NBPF3, THSD7A, PIM1, SEC24D, IFT57, SPIN4, CTDP1, KDM5B, KANSL3, ERLIN1, RAD9A, ERG, ANPEP, DND1P1, TESMIN, GGH, TM7SF3, ARF3, UBASH3B, AGAP2, USP20, BSG, NMB, SDF4,
LRIG1, CLSTN3, SPNS3, PIGC, AFF2, STAG3L3, DYSF, SMPDL3B, GBE1, DPY19L2P3, GYS1, DACH1, PLXNB1, GOLGA8N, CLDN10, ACSM3, GBP5, ATP13A2, DNAJC3, TRGC2, LRG1, B4GALT5, NEIL3, AC234582.1, PKP2,
LPCAT3, FBXL22, JCAD, PXK, GFI1, LMAN2, MLC1, NUCB2, SLC1A3, PLAGL2, ARHGEF10, ACTN4, KIAA1217, DPY19L2P2, SLC25A28, CRELD2, PLS1, PALM, TMEM52B, PGM1, LPO, GALNT3, LRP5L, EDA2R, PLPPR3,
DHRS13, KCNK5, DHCR7, CNIH4, FANCD2, SLC2A5, CXXC1, DNAJC1, ALOX12, EBF3, SPPL2B, CRACR2A, TXLNA, HSPA4L, CST7, SBNO2, ABHD17C, ENOSF1, F12, BAZ1A, OMA1, ALAS1, ANKRD33B, P4HB, ABTB2

Down-regulated or lower (250):
TRPV4, SRC, CTSB, RAPH1, SNX25, COTL1, RGL1, SIRT1, SFT2D2, NAPSB, CTSL, TBC1D12, RUFY4, CYSLTR1, ARHGAP31, RAB4A, MYO1E, MDFIC, HDAC9, KCTD12, NDRG2, PHLDB3, GCLC, ZNF385A, MIDEAS,
MIER2, AP1S2, GPR82, ZNF296, SH2B3, SGTB, LMNA, ASPHD2, COLQ, EEIG2, MCOLN2, CXCR2P1, SNX8, KLF9, TMEM268, TRIM32, OSBPL3, MRPL41, PTPRO, OGFRL1, TGM2, DAPK1, MAFB, RP11-382A20.3, GALM,
CD28, PRNP, GPR65, TGFBI, SLC7A7, IQGAP2, KCTD17, GPX1, GDF15, ARFIP1, SLC4A7, THRB, S100A4, SLC12A8, SWAP70, SLAMF8, LY86, PLEKHO1, SGPL1, SLC25A24, PITHD1, ADORA3, P2RY6, CD1D, PIR,
ARF6, MAGEF1, CD53, AK1, GIPC1, HRH1, SLC38A2, ST6GALNAC6, PALLD, PKIB, GPAT3, PTGFRN, ITGB7, PLEKHG2, IL12RB1, ABI3, RAPGEF1, MEF2C, RPS6KA3, TIGAR, AHR, ARHGAP17, ELK3, SAMHD1, PAK1,
CD300C, GPR18, SPRED1, SEPTIN9, TIMP1, TNNI2, FCMR, FAM131B, POU2F2, FAM234B, RNF125, CD226, MMP14, MAD1L1, SLC12A5, FMN1, NAAA, ZCCHC24, SNX2, SLC8A1, GAS2L3, SASH1, FILIP1L, TRPV2, UBE2F,
TLR10, PSMB10, ZGLP1, GNGT2, SSBP4, LRRC8C, TFEB, ARID5B, RECK, VIM, AFDN, SFXN3, PON2, CD180, TRIM36, TASL, VASH1, RTP4, DPYSL2, RPP25, BTK, SMOX, RGS10, SETD7, SHTN1,
CD109, MALT1, CALHM2, PLCD3, CCDC50, CAPN2, ZBTB38, LILRB1, SH3PXD2A, RAP2A, HOOK3, MTUS1, MOB3B, CLEC4A, PTGS1, LIMD2, MMD, EHD4, CD99, AIFM2, EMP1, HTR7, CCDC88A, ST14, UCP2,
DYRK2, TMSB10, DOK2, DAB2, SLC12A7, TAB2, CLOCK, EFNB1, ANKH, EPHB3, CPNE8, CCDC107, ENHO, BTBD8, LILRB4, ZBTB46, SPECC1, MYO1C, RPS6KA4, C2CD5, CLIC4, LYSET, LILRA1, TEF, CCR1,
ADORA2B, PLD4, ACOT9, OSBPL11, MOB1B, CHPT1, ARHGAP18, IFI16, PI4K2A, SPINT2, RP11-356M20.1, CTSH, TTYH3, FGL2, GCNT2, CAMK2D, LY9, IGF1, ENG, KLF4, CACNA2D3, ADAP2, SLC35F6, ARL5A, CACNA2D4,
FMNL2, SLC30A1, HAVCR2, NCKAP5L, LPXN, RB1, HTR7P1, SIGLEC17P, ACY3, PTEN, SFMBT2, NUBP1, SOAT1, SNX6, EMP3, RAB39A, NCEH1, SLC31A1, SUFU, CYRIA, NRP1, IL31RA, S100A10, HNMT, CMTM3

Gene set: Ksrp Specifies Granulocytic Mir-129 GSE87088 1
Study: GSE87088
